BIRC3
Homo sapiens, Harmonizome dataset LINCS L1000 CMAP CRISPR Knockout Consensus Signatures

baculoviral IAP repeat containing 3. This gene encodes a member of the IAP family of proteins that inhibit apoptosis by binding to tumor necrosis factor receptor-associated factors TRAF1 and TRAF2, probably by interfering with activation of ICE-like proteases. The encoded protein inhibits apoptosis induced by serum deprivation but does not affect apoptosis resulting from exposure to menadione, a potent inducer of free radicals. It contains 3 baculovirus IAP repeats and a ring finger domain. Transcript variants encoding the same isoform have been identified. [provided by RefSeq, Aug 2011] (NCBI Entrez Gene Database, 330)

Link: https://ncbi.nlm.nih.gov/gene/330
Set type: gene perturbation
Association: gene-gene associations by differential expression of gene A following perturbation of gene B
Measurement: gene expression by L1000 assay

Increased expression (250):
CHP1 ADIRF ASPN NFKBIE ADH1B CXCL14 DNAJA3 TMEM176B PHACTR2 ID1 TMSB15A AOX1 ANXA10 RARRES2 DCN MCOLN1 PLA2G2A ECM1 IGF1 BGN FXYD6 FMO3 GPX3 HPGD TSC22D2
SERPINB9 SPINK1 SERPING1 COMP CXCL12 MAF NPY1R LEPR SEMA6A DYNLL1 HSD17B6 CPA3 CDO1 PDE2A C1R CFH CCL19 HSD17B2 POLR2D HMGCS2 TOX FABP4 ADGRF5 PFKFB3 ACKR3
PTGER4 BHMT2 LUM FBLN1 ZEB2 GNAS FBLN5 TEK SORBS1 ACOT7 ACSL1 CLEC3B RAB8A G0S2 GBA1LP EPHA3 EHHADH CYP2C8 TARP SLIT2 LOXL1 FKBP1B OSBPL10 GREM1 MFAP5
PCK1 ITGBL1 CYP1B1 RFTN1 COL14A1 SAMSN1 C9 ETS2 KDM5D PLIN2 ABLIM3 ERG MGLL SORBS2 ZNF589 NFATC3 GUCY1A1 RBM34 CYP2A6 GRIA2 HYAL1 CXCL13 SYT11 CCL4 CRP
SERF2 NNMT RTL8C ELOB MT1E ELN TMEM47 NEAT1 PTGIS S100P GATA2 COX7A1 RPS4Y1 ADH1C BMP2 CDA CRHBP GCH1 ALDOB PLAAT3 CHRDL1 COBLL1 LDB2 MN1 STOM
ISL1 ADGRG2 TNS1 SMAD7 RUFY3 TNS3 KANK2 MECOM ADRA2A CD36 TIE1 ENG CYP2C18 DNM1L LY6E AMOTL2 SLC75A1 PROCR CCL21 C6 XYLT1 PDIA3 SEPTIN11 LGALS4 PHLDA1
FLT1 H1-0 MOK REXO2 RHOD ADH1A L1CAM TSPAN13 TBC1D2B FHL1 ANKS1A TMEM176A PLXND1 STAB1 FKBP11 LOX TWIST1 ENPEP DAAM2 CYP2C9 ABAT RBPMS REEP1 FCN3 CYFIP2
MMP9 ADAMTSL3 DDR2 RTN1 ORM1 DACH1 DNASE1L3 SERPINB5 RAB3B KDR QKI TM4SF4 F9 PRSS3 ANK2 SLC3A1 DIPK1A N4BP2L2 TDO2 BMP2K RCAN2 NAP1L3 ARMCX1 AHR COXFA4L2
PRKACB SYNE1 MMP19 CDK11A PPP1R3C HECA FXYD1 EPHA2 TFPI CDH5 PLEKHA5 PSTPIP2 PCSK6 KLF5 MMP2 CFHR2 SIDT2 AKAP12 DUSP6 DYNLRB1 CBS AGTR1 ABCB4 GABARAPL1 LYVE1
GNA11 STK26 MIR22HG RBPJ MMP1 TGM2 EIF1AY EML3 CDKN2A ADRB2 OPTN ABCC10 SDS GLS2 PJA1 ITPR3 TIMP3 CYP1A2 C7 ATP8A1 YARS1 JMJD6 MTHFD1 MAFB MFGE8

Decreased expression (250):
ADI1 XIC SCGB2A1 PEG10 CXCL8 FCGBP STEAP1 PEG3 S100A7 PRAME DLK1 MUC16 TFPI2 NQO1 LYPD1 CSTA NVL IKBKE LCN2 SCGB2A2 KRT15 CXCL5 SCGB1D2 PADI2 DDX11
KCTD12 KRT81 KYNU CX3CR1 ARID4A MAP2K6 CXCL1 SVIL SLC7A11 CCL20 STC1 TPM4 PI3 KRT5 GREB1 TFAP2C GPRC5A IPO13 FABP7 GUCY2C DHRS2 KCNJ16 ITM2C TKTL1 COL4A5
PAK1 DIRAS3 DRC9 KIF2C E2F2 APOBEC3B WFDC2 KLK7 SHTN1 DEFB1 PRR7 NID2 NME4 KLHDC8A OXTR PLEKHB1 PSPH MBOAT7 SDHAF3 C3 SLC22A4 CSGALNACT1 ME2 PBK COL1A2
PLK1 POPDC3 RGS10 PLIN3 LY86 DOK5 CDC42EP4 CALML5 TACSTD2 CD74 SNHG32 NIPSNAP2 WWTR1 MICA ZYX CLDN8 ASRGL1 S100B MUC4 RNASET2 RBM47 GSTM3 VLDLR SPAG1 TNC
GRB7 ESR1 HOMER2 AFP CAMK2N1 IL6R MUC5B ALDH5A1 NTRK2 MYBPC1 PLGRKT ACTN2 CNPY3 SERPINA5 UCP2 LMO2 CXCR2 C1QBP TM4SF1 HLTF GCLM RELB FOXL2 SHCBP1 KLK8
SIRT3 TRIM16 TRIB2 SERPINA3 ACOX2 HCK GATA4 SCGB1A1 SLC25A13 COG7 HSDL2 PFN2 ROBO1 BBOX1 SATB2 CKAP4 DNAJC12 GMPR APOC2 SGCE BCAT1 MYOF TMEM14B CAPRIN1 SCAMP4
NDP BID MB CLCA4 SMARCD3 FAM107A CALR VTCN1 RBM38 LAT2 SMARCA1 ENAH MDK ARHGAP26 SKIC8 GFAP CROT RCAN1 STK10 PTP4A3 TNFSF10 AHCY IGSF1 CDC42 PDZK1IP1
PECR RNH1 MLF1 TFRC CAB39 CITED1 E2F5 FGFR1 RARRES1 RBM3 COL18A1 PRMT5 LYN ZNF512B DEPTOR BATF3 LRRC8D SLC2A4RG MPZL2 SUMO3 SERPINB3 KRT23 KCNJ2 TMEM132A CYP51A1
H2AC6 LORICRIN CASP10 WNT5A NIPAL3 HOXD1 IFNGR1 CEMIP CASP7 MATN2 TMEM168 ACP3 P2RX4 CHI3L2 PRMT3 CLCA1 SSX1 MARCKSL1 DYNC1I1 RLN1 INHBB KRT1 IPCEF1 ZNF226 MYO1C
TPM2 CFI KRT14 BHLHE41 POMZP3 ALDH3B2 IPO7 ABHD11 EPS8 OXA1L ATP10B TCEAL1 GALNT6 PSME1 NOD2 POT1 TMEM231 KLK6 PRB4 AQP4 DUSP9 H2BC12 ABCB9 DTNA CD58
